Set: Chloropyramine
Species: Homo sapiens
Database: Enrichr library LINCS L1000 Chem Pert Consensus Sigs
Set type: genes differentially expressed after treatment with a drug or compound
Resource: https://maayanlab.cloud/sigcom-lincs/#/Download

Up-regulated or higher (248):
RASSF2, PHF3, GNAS, PDLIM5, PLAGL1, IFRD2, PABPC4, FHL1, ELF3, MGLL, NACC2, MAF, TFF1, DEFA6, TOB1, LAMP3, NPIPB3, CREBZF, ALDH1A1, WASHC4, SPON1, AQP1, AMOTL2, CSRP1, RGS13,
JCHAIN, MAN2A1, NDRG2, GLIPR1, EED, TTC39A, NEFH, ARL2, TPD52L1, TPSAB1, PITX1, COL9A3, VPREB3, TARP, P3H2, GPC3, DDX5, SERPINE2, RGCC, CHD7, LAMA4, BMP7, PLCB1, FGF2, NRCAM,
LOXL1, ZEB1, AKAP1, TRIM29, DNAJA3, NOP53, EEF1D, LTBP1, IRS2, TOMM34, VEGFA, CSF2RB, SOSTDC1, MMP1, FXYD3, SYBU, SLCO3A1, LRIG1, GSN, NR3C1, TMEM158, PLA2G2A, SERPINB5, ELN, QKI,
SPOCK1, ALOX5, MAP7, HMGCS2, IL7R, IKBKB, PCP4, DMD, MFAP2, POU2AF1, APOLD1, JAM3, EIF5B, ATF3, DACH1, FZD10, EDRF1, AKR1C2, CA2, PTP4A3, TACSTD2, CEBPD, HUWE1, SCD, ZNF395,
ITGA5, ABCA1, BOP1, CA12, PLPP3, CUX1, MMP12, LTF, DKK3, IMPA2, AKR1C3, ZNF91, LAMB1, SLC2A10, ST6GAL1, ROBO1, NEBL, RND3, FBLN1, MEIS2, HK2, NCK1, TPBG, KLK6, TRAPPC6A,
FABP7, NDRG1, KRT15, RGS5, DLD, RUBCNL, LIMCH1, GRIA2, KCNN3, FOXJ3, FOLR1, PSAP, ASPH, ID4, TPSB2, KLF5, PAX5, LPAR1, TLK2, NAV2, ZNF185, FOXF1, AHNAK2, SOD2, GOLGA4,
MKNK1, CLU, PENK, IGFBP5, INPP5A, ANXA3, DST, MEIS1, FZD5, OLFM4, TIMM17B, LEF1, CPA3, PTGDS, CRYBG1, BID, ATP1A2, TLE4, TNC, EGFL6, SCG5, EPB41L4B, LGR5, MAP3K5, MET,
PLOD2, CDS1, SPINK1, SFRP1, PALMD, AKR1C1, PHACTR2, AZGP1, SORBS1, ABLIM1, CLC, CRKL, REG3A, PNN, SORL1, LCN2, TGM2, ID1, SLC1A3, REG1B, A2M, STC2, TIMP3, CBX6, MYO1E,
SLC38A1, TOX, PUF60, KANK1, BASP1, HNRNPAB, EEIG1, CRYAB, GAREM1, ACKR3, CILP, IPO13, UBQLN2, BCR, CAV2, ARL4C, DFFA, TRIM16, ALDH1A3, CPE, DDX42, ID3, MEOX2, DPYSL3, WWTR1,
ATP9A, TRMT2B, TRIP6, CALM3, CEACAM5, BTG2, DIXDC1, PLBD1, SPARCL1, SPINK4, AUTS2, FBN2, USP11, MPZL2, S100P, TSPAN12, RHOBTB3, GATM, KCNK3, EPHB2, TTC17, C1R, SLIT2

Down-regulated or lower (242):
UBE2E3, DIPK1A, E2F2, BMI1, SDC2, ANXA6, UAP1, SMC3, NFKBIB, CLGN, STAT1, PIMREG, CLEC7A, RNF167, TXNIP, TOX3, P4HA1, MPHOSPH6, ADCY1, RGS4, CASP10, MAOA, CHST12, LSM2, GATA4,
ETV5, LAPTM4B, SLC20A1, ELAVL4, TM4SF4, ASAH1, ASPN, CAPN2, STUB1, PLAT, LY96, CCK, BCHE, SGPP1, RASGRP1, SACS, CYCS, EFHD1, FMO5, CPB1, HOMER1, AMPH, POLR2H, HSD17B2, PPM1A,
HPGD, KDM6A, RSAD2, AURKB, GPX7, LAMP5, BACE2, F8, IBSP, ARF6, CITED1, DEGS1, SP100, OXTR, THBS2, CXCL14, ARMCX6, SPATS2L, PTX3, TIPRL, PYCARD, FAM3C, FEZ2, PHLDA2, CLIC1,
HSD17B11, STAR, IFI27, PSMD2, POPDC3, CHRNA3, NDUFB5, LYPLA1, ZNF274, ACTA2, SFXN3, POSTN, FADD, HPRT1, NVL, F2RL1, SP110, IFT25, IFI44, TMSB15A, SIGIRR, BAG2, MX1, FBXO28, DLG5,
DALRD3, SNAPC1, SLC67A1, MBOAT7, NUTF2, GSE1, RAP1GAP2, TSPAN4, HAMP, NR1D2, HP, SMYD2, MLF1, GOLIM4, RPS4Y1, HOXC6, IL2RG, SH2B3, DEFB1, HS3ST1, PIK3R1, LCP2, BST2, GALC, NOL3,
RHOC, HDGFL3, PBK, PLPPR4, SNX7, PROM1, TNFRSF10B, ANXA2, RABGAP1L, BCL3, CSTB, NELL2, NRP1, ZMYM2, GRAMD4, CDC42SE1, CYP2A6, CDC42, RNF144A, PHACTR1, ARF4, ZBTB18, IFIT1, WT1, MICB,
DAPK1, ISG15, RCN2, KMO, ACSL5, CCR2, HOXD3, CBR3, GGCT, GBA3, MICAL2, ITGAM, AP2A2, PLS3, GYPC, LY6E, PCSK1N, IRF7, CP, BEX3, XAF1, AIM2, PIP, XPO7, MNAT1,
ENC1, NFAT5, PDP1, CBX3, G3BP1, OASL, NKG7, ACAT2, ANXA5, TIMM9, OGDHL, RAMP1, TDO2, CCL8, HERC5, IFI6, FECH, CSNK2B, AKR7A2, ECI2, PON3, SLC75A1, ADCY7, STC1, DECR1,
UPP1, TPM4, SCO2, TSPAN8, MARCKSL1, SST, HEXB, CCNB1, OAS2, TRAPPC3, JPT1, ENPP1, HDAC9, NT5E, SLC25A24, MTMR6, ARL2BP, CHEK1, PLGRKT, SCN3A, STEAP1, ZNF266, ADAMTS1, ESR1, CNIH4,
NSG1, ANXA4, CTSC, HSPA8, AP3S1, FCGR2B, MX2, PEG3, IFI44L, SNAI2, BATF, TMEM50B, DRC9, TNNI2, REEP5, AKAP12, NREP
